Organism: Homo sapiens
Source: Enrichr library LINCS L1000 Chem Pert
Set type: genes differentially expressed after treatment with a drug or compound
Resource: https://clue.io/

Up-regulated or higher (59):
EML3, CYLD, MELK, ZNF586, BCKDK, CASKIN2, PLCE1, AAGAB, P4HTM, DSG2, ADH5, HSP90B1, CLN3, EDA, ARHGAP28, DPY19L2P2, ALDH3A2, KLHL21, CLTB, BCR, APPBP2, HAVCR1, PPP1R17, DNPH1, CANT1,
GTF2E2, DICER1, ZNF132, NR0B1, CA12, DYNC1LI2, RITA1, SYNGR3, HSPH1, CLN5, NPR2, FOXC2, KNOP1, BCL10, AQP1, BAG4, DBH, AK2, CACNA1I, AMT, NREP, C12orf43, APOE, ALDOB, DTL,
TMEM97, LINC00588, BSPRY, ZC3H7B, CRY2, AASS, CEP97, PTK2B, AMZ2

Down-regulated or lower (14):
- ABCE1 (ATP binding cassette subfamily E member 1)
- GAL (galanin and GMAP prepropeptide)
- BLMH (bleomycin hydrolase)
- KIF3B (kinesin family member 3B)
- MYO10 (myosin X)
- KIF3C (kinesin family member 3C)
- NPAS2 (neuronal PAS domain protein 2)
- PPP2R3C (protein phosphatase 2 regulatory subunit B''gamma)
- TAF6 (TATA-box binding protein associated factor 6)
- IGFBP1 (insulin like growth factor binding protein 1)
- APOC4 (apolipoprotein C4)
- ATXN1 (ataxin 1)
- NRXN2 (neurexin 2)
- BTBD7 (BTB domain containing 7)

Set: CPC009 VCAP 6H-BRD-K55722623-10.0
